Tardbp KD mouse GSE46148 sample 2548
Mus musculus, Enrichr library Gene Perturbations from GEO

Study: GSE46148
Set type: genes differentially expressed after knockdown, knockout, mutation or overexpression of the named gene
Resource: http://www.ncbi.nlm.nih.gov/geo/

Up-regulated or higher (384):
Far2, Wasf3, C6ORF165, Mcam, Nexn, Rnf44, Slc45a1, Pxmp4, Chst10, Tppp3, Ubap1, Csnk1g2, Vps52, Hivep1, Ak7, Faf1, Casr, Aldh4a1, Nipsnap2, Ilk, Thy1, Nsg1, Qpctl, Kcns1, Slc25a18,
Htr5a, Ca2, OR52A1, Iyd, Rhou, Ppih, KIAA0930, Smurf1, Vash2, Or2b2, Lrrn2, Taf9b, Sprn, Mmp24, Dmrta1, Ca10, Lmln, Gpr176, Stam, Fat1, Hipk3, Glg1, Gpx3, Or10a5, Capsl,
Dip2c, Snrk, Zbtb16, C19ORF53, Ssh1, Peg3, Rab9b, Apip, Ap3m1, Pi4ka, Ap3d1, Crym, Cacng5, Slc17a7, Cox6b2, Gad2, Adcy3, Cdkn1a, OR56B4, Kcnc3, Fxyd7, Pafah2, Cpm, Slc27a4, Cyb5r4,
Zmynd11, Acaca, Chrna3, Dnajc27, Sv2c, Syt9, Gabbr2, Rchy1, ISOC2, Slc9a9, Tlr3, Glra1, Prmt2, Nmbr, Cpd, UGT1A4, Tcfl5, OR2L2, Mapkapk3, Adamts17, Fbln2, Nps, Chrdl1, Kcng2, Pip5k1c,
Ctsc, Armcx4, Tac1, Tmem141, Inpp4a, Or5m9, Tceal5, Camk1g, Pcbd1, Arhgap28, OR9G1, Chchd10, Gjd2, Ldoc1, Ksr2, Slitrk6, Rflnb, Ankrd34c, Nacc1, Tmem14a, Or8b12, Or9a4, Hspb8, Gspt2, Htr7,
Pcdha1, Gpr12, Adora2a, Fam81a, Wnt4, Ptpn5, Rab36, Slc25a23, Or10g9, Cox19, Phactr1, Sec22c, Zdhhc7, Kdg4, Gbp6, Slit3, Bsn, Eml1, Lsm14b, Tceal6, Capn5, Rcan1, Tmem176b, Pltp, Tmem176a,
Cyp4x1, Calhm5, Dio2, Hs2st1, Rab3d, Snapc5, Sstr4, Npffr2, Thra, Gpr52, Klf13, Larp7, KIAA1211L, Pcdh11x, Ngef, Gcnt2, Sord, Dtx3l, Pcdhb6, Rhobtb1, Stim1, A2m, Cit, Atp6v1f, B3galt5,
Pcdhb15, LOC730159, Rarres2, Syt17, Upp1, Unc5d, Ulk1, Cacna2d2, Hycc1, Slc68a1, Or5ap2, Tsc22d2, Ncoa3, Idi1, Slc22a5, Adgrg6, Ranbp6, Ffar3, Grb14, Prpsap1, C11ORF70, Arl6ip4, Ralbp1, Pcdhb3, UGT1A3,
Gpr88, Cnnm2, Mocs2, Pik3cd, Mpp2, Syngr1, Ccr4, Kif5a, Dgkg, Lyn, Smarcd1, Glra3, Amph, Lix1l, Ptchd1, Chrna4, Gnaz, Arhgdia, Gabrq, Rimbp2, Cd99l2, Rasgef1a, Kif21b, Mcf2l, Kcnj6,
Osmr, Snrpn, Golt1b, Jpt2, Capn1, Ccn3, Gabrr1, Nt5e, Kcna4, Hspa13, Grn, Stx1a, Tdrd1, Fam135b, Dhcr24, Crtc1, C9orf72, Pcdhgc4, Kcnf1, Dusp10, Prph, Igbp1, OR5K4, OR2M5, Itgb3,
Ednra, Cdh6, Asah2, H2ac25, Crabp1, Neurod4, Gpr26, Rxfp3, Glce, Tspan17, Mchr1, Ret, C12ORF45, Hs3st3a1, Mapk1, Elk1, Magee2, Ccdc6, Npbwr1, Cd81, Wdfy3, Mesd, Ildr2, Slc16a7, Rsph1,
Pacrg, Sema4a, Sorcs1, C7ORF72, Adgra1, Ehd2, Zmat3, Ccdc25, Agtr1a, Nxnl2, Cryab, Selenop, Cybrd1, Cap2, Zfp618, Adamts15, Zbtb34, Rgs2, Trpa1, Chrm3, Chrm2, Fbxo42, Xrn1, Or9g4, HIST1H2AM,
Slc20a2, Gucy1a1, Slco1c1, Enoph1, Atad1, Herc2, HLA-DOB, Map3k9, Egfl6, Mgst1, Lgals1, Serpinb5, Hsd17b11, Bace2, Nucb1, Ca4, Sh3kbp1, Moxd1, Hnrnpab, Chrm4, Tgfb1i1, Wdr7, Rit1, Urod, Hmgcs1,
H3c8, Omg, Gng7, Efhd2, Rab8a, Impa1, Slc35a4, Celsr2, Ifitm3, Slc6a7, Pcdha3, Acr, Iqsec3, St3gal2, Tbc1d16, Pthlh, Ptk2b, Or52l1, St6gal1, Chodl, Chmp4c, Ca8, Fkbp10, Arhgap26, Dcc,
Ddit4l, Slc25a39, Ythdf1, Camk2n1, Or4l1, Olfm3, KIAA2018, Rfk, Arhgap18, Gins4, Tmeff1, Btbd6, Adcyap1, Chmp2b, Fgf10, Glt1d1, Rab11b, Cdh19, Rasgrf1, Casp4, Coch, Slc7a11, B3gnt5, C16ORF46, Cep43,
Trak1, Pitpnm2, Gpr6, Vat1, Ncdn, Scarb2, Plxnc1, Unc5a, Cds2

Down-regulated or lower (216):
Plau, Nrp2, Smyd3, Sult2a1, Plaat3, Ccbe1, CCL3L3, Paqr6, Sertad4, Relt, M6pr, Igfbpl1, Rspo2, Pls1, Ovgp1, Slc44a5, Gpn1, Tacr3, Pip5k1b, Tusc2, Plcxd2, Veph1, Ca5b, Ttc27, St3gal1,
OR4N2, Cyp8b1, Pgpep1, Wee1, Tas2r138, Ttr, Ryr1, Pdzd8, Scrg1, Bgn, Ackr5, Ube2r2, Or5a1, Coasy, Asnsd1, Lypd6, Slc1a6, Necab3, Epdr1, Kcnj2, Jam3, Entpd2, Fzd4, Pycr1, Atpaf1,
Lyz1, Sh2d4b, Cnot3, Trpc4, C1ql1, Tspan2, Plxna4, Cth, Adora2b, Abcb7, Fbln5, Ttc19, Dsc3, Mipol1, Ssbp1, Kera, Cmbl, Galc, Pdk1, Gpr21, Sos1, Sass6, Grk1, Gpd1, Apcdd1,
Ddi2, Ppp2r1b, Wee2, Gpatch4, Papss2, Or4c11, Rarres1, Cd180, Agt, Abhd3, Gp5, Mstn, Sinhcaf, C1qb, Or51e2, Lhfpl1, Ccl17, Gpnmb, ZNF180, Abcd2, Fam167a, Smc6, Or4k5, Cnmd, Taf1d,
Cnga4, Kdelr3, Abca12, Kif2b, Washc4, Klk8, Cnn2, C20ORF96, Tars3, Gimap7, Lsm11, Phtf2, Mpv17l, Hsd17b8, Zbtb20, Slc14a1, C9ORF135, Slc26a8, Nxph4, Zbtb26, Cd93, Tmem74, Npsr1, Ube2q2, Rgs17,
Rasl11b, Mmp13, ZNF558, Rerg, Slc4a7, Clgn, Rgs5, Cxcl12, Hhip, Cd53, Tgfbr1, Nkd2, Morn2, Pdgfc, Hsf2bp, KIAA1147, Sulf1, Prkcd, Fundc1, Nts, Nkap, Dpy19l1, C1qc, Nfe2l3, Trhr,
Npas1, Kmt5a, Snrpa1, Srl, Adsl, Edaradd, Spopl, Uros, Arl15, Il33, Kcne5, Ppef1, Tmem123, Slc7a3, Dhx33, Pdgfrb, Spp1, Kpna4, Rnf141, C5ar1, Vav3, Mthfd2, Armcx5, Syce2, Cps1,
Thumpd1, Pappa2, Padi2, TAAR8, C3ar1, Tmem100, Cd72, Palmd, Caprin2, Ca12, Map2k6, Eps15, Tmtc1, Cnr1, Tap1, Fktn, Or8b8, Dnaja4, Chac1, Sema7a, Lonrf1, Aldh1a3, Nrp1, Tardbp, Rgs16,
Glb1, Sla, AMELY, Bmp10, Lmbrd2, Ankle2, Aldh1l2, OR4A16, Emp1, Lxn, Fgfbp3, Gucy2f, Slc30a8, C11ORF57, Tpd52l1, Ada
